Organism: Homo sapiens
Source: Harmonizome dataset LINCS L1000 CMAP Signatures of Differentially Expressed Genes for Small Molecules
Set type: small molecule perturbation
Association: gene-small molecule associations by differential expression of gene following small molecule perturbation
Measurement: gene expression by L1000 assay

Increased expression (30):
1060P11.3, ABHD4, BST2, BTG2, CCDC28A, CCNG2, CTSB, CXCL14, ERBB3, GBP2, HBP1, HMOX1, IGHM, KLHDC2, KLHL24, N4BP2L1, PCMTD2, PDZK1IP1, PERP, RAB31, RSRP1, SAT1, SELENOP, SERPINB3, SERPINB4,
SMPDL3A, SUSD6, TMEM50A, TNFSF10, TSC22D3

Decreased expression (30):
- CDC25A (cell division cycle 25A)
- CD24 (CD24 molecule)
- ARHGDIA (Rho GDP dissociation inhibitor alpha)
- DLK1 (delta like non-canonical Notch ligand 1)
- CDC6 (cell division cycle 6)
- G0S2 (G0/G1 switch 2)
- CD36 (CD36 molecule (CD36 blood group))
- NT5E (5'-nucleotidase ecto)
- NME4 (NME/NM23 nucleoside diphosphate kinase 4)
- PTPRO (protein tyrosine phosphatase receptor type O)
- CASP10 (caspase 10)
- EIF5A (eukaryotic translation initiation factor 5A)
- PPARG (peroxisome proliferator activated receptor gamma)
- CKS1B (CDC28 protein kinase regulatory subunit 1B)
- ENC1 (ectodermal-neural cortex 1)
- FCER1A (Fc epsilon receptor Ia)
- DHCR7 (7-dehydrocholesterol reductase)
- SOX9 (SRY-box transcription factor 9)
- SLC43A3 (solute carrier family 43 member 3)
- STIP1 (stress induced phosphoprotein 1)
- AQP1 (aquaporin 1 (Colton blood group))
- MYRF (myelin regulatory factor)
- ASRGL1 (asparaginase and isoaspartyl peptidase 1)
- MYBL2 (MYB proto-oncogene like 2)
- NFIB (nuclear factor I B)
- SCD (stearoyl-CoA desaturase)
- PON3 (paraoxonase 3)
- ANXA1 (annexin A1)
- MCM10 (minichromosome maintenance 10 replication initiation factor)
- KCTD12 (potassium channel tetramerization domain containing 12)

Set: BRD-K58772419_AZD-6482_BT20_24_h_1.11_um
